# ARL2BP

Organism: Homo sapiens
Source: CM4AI KOLF21J CRISPRi Gene Perturbation Atlas, Harmonizome

Up-regulated genes (193):
FNDC8, BAAT, TEX13C, ANKK1, EEFSEC, EWSR1, CDA, PADI6, HRH1, CLEC14A, CAVIN2, SF3B6, PDZD11, ANKRD63, FOXRED2, BSND, LCK, SLC39A12, PCDHGA3, FRMPD1, STX11, C9orf50, SLC36A2, NOD2, ADCK5,
TRPC7, TRAF7, MUC13, TEX13A, MRLN, REEP1, EXTL1, H2BC3, TRMT1L, COL19A1, SHISA6, FRMD7, WNT9B, FMR1NB, C5AR2, DMRTC1, RSPO3, CRLF1, IL22RA1, ZCCHC17, LGR5, FGF4, HCRTR2, TMPRSS15, ORM2,
C20orf144, ODAPH, ACOT8, SLC35D3, PTGS2, SEPTIN12, SLC6A19, ACKR1, ADPRS, ERBIN, HLA-DQB2, SYTL3, NRTN, LAMB1, DNAAF1, MCHR1, TWIST1, PPP2R3C, KYNU, FAM13C, CES5A, AGT, KIF12, ARAF, PLVAP,
NNAT, THTPA, MS4A14, NKX6-1, OSER1, TEX35, GDF6, PTGER2, SCGB1A1, DNAH12, RUBCNL, APOBEC4, GAPDHS, HK3, ADH5, NAT16, LY96, CYP1A1, GDF7, SERINC4, DDX60L, HMX3, INTS7, SNTN, AGR2,
PHLDA2, AGBL4, JAG1, B4GALNT4, PFDN5, SLC36A1, PODN, CHST7, HNF1B, ALDOB, NIPAL4, PRPF38A, CLXN, PATE2, ACSM4, CCDC38, XKR3, MGAT4D, IGIP, PMF1, DNAAF8, ANXA13, APOH, CHMP2B, CES4A,
HTATSF1, PCDHB11, SPINK6, CALHM5, AREG, GABRG1, PCDHAC2, NXF3, USP50, PDIA2, SGPP2, ALG5, TRIM4, H1-8, VCX3A, BIN2, TM4SF20, PSG7, CASP6, FGD2, FUT6, ASTL, CCL27, CYTH4, PRRT1B,
C6orf52, PVRIG, TMEM72, CXCL2, ESM1, MSANTD1, SULT2A1, KLHL35, CGB3, ACAP1, ABCA13, BTNL9, SPACA1, TECTB, CNTN6, APOA1, ZC3H11B, OR2AG1, EPO, ELOA2, CLEC18A, WDR83OS, BDKRB1, MISO1, MPL,
HAX1, TRAK2, C11orf86, TMEM184B, PRPSAP1, NECAB3, C13orf46, SLC9C2, S100A2, CALU, NOTUM, DNAH6, TMEM132C, GRIPAP1, SCGN, GABRA2, DRC1, PAM16
